Organism: Homo sapiens
Source: Enrichr library L1000 Kinase and GPCR Perturbations
Set type: genes differentially expressed after knockdown, knockout, mutation or overexpression of the named gene
Resource: https://clue.io/

Up-regulated or higher (300):
NAT8, BCAP29, MICALL2, DBT, NDRG1, FSHR, KXD1, PIN4, PCGF1, ELP6, PDE4C, SLC17A5, OSBPL7, MIP, ACTL6B, ZNF343, ACAD10, GPR50, GMIP, PRAMEF10, GPR75, PLGRKT, SYN3, LYZL6, CCR4,
TNFSF15, ZNF205-AS1, HADHB, OR2B6, RIGI, CEBPG, RFPL1S, RORB, SLC38A10, UGGT2, GPALPP1, LGI1, TOX, SCRN3, DNAI1, FNDC8, HDHD5, SPATA7, KCNA1, RGS12, ALPK3, ZNF573, GABRG2, LIMS3, XAB2,
BRD3OS, DOCK9, RAB32, ADCY2, ZNF623, TREM1, DHPS, CLUHP3, PAFAH2, INPP5B, TAPBP, MAP9, PGS1, PPP1R37, CD99, TLE2, COQ8B, SMNDC1, TAS2R3, KCNB1, RNASEH2B, KCNB2, KLHL22, MKRN3, DHRS7B,
AFDN-DT, ARSA, GUCY2F, TECPR2, MFSD11, PEX16, GTPBP10, SCGB1D1, CDH8, BMP8B, MAPRE3, PRAMEF12, RINT1, RNF6, TAB1, TUB, PRICKLE3, IFI35, HEXA, ACP3, INPP5E, UBE2B, COMT, RNF19B, ZFTRAF1,
ST6GALNAC4, SLC39A9, MMACHC, ALAS1, GRM7, CCZ1B, OPTN, SCN3B, CACNA1B, PLA2G5, ZNF221, KCNV1, PHLDA3, EMG1, G6PC2, ZZZ3, TBX10, TCP11, CLDN14, MAPK4, AREG, TACR1, PLAAT2, SLC34A1, LLPH,
E2F8, DCLK2, KCND2, RAD1, ZNF79, SH2D3C, PTPRC, H2BC11, PRIM2, MRM1, RASA2, DDA1, RAB40C, POLQ, MTNR1A, NPAS2, CYP2J2, TMEM106C, KIAA0040, DYRK1B, HGS, KIAA0894, TEAD3, TAAR3P, TLN2,
FGGY, RANBP1, CYRIB, RPL10, MAGEC3, PWP1, GCA, RNFT1, FOXE3, CLEC3B, HYOU1, LSAMP, ZFPL1, PJA1, SERINC1, BMP3, PRKAB2, P2RX3, NOTCH1, SP110, CACNA1D, TAF1B, MED9, IFNA10, CHRM2,
BMAL1, TBC1D31, STAP2, MGAT3, NECTIN1, ABCD1, KANSL3, OPN1SW, CENPU, TNFSF10, LOC729164, PATJ, MIA2, ANKRD40CL, AMBN, TMEM53, SMAD9, PPP6R2, IFIH1, IFNW1, TMLHE, MCF2, JAK1, PGK2, ST7L,
ZNF611, ACTR10, ATOSB, ELF1, PEX19, KCTD15, SLC5A7, TMEM144, MEGF6, GBP1, SIGLEC8, PTGER1, TBR1, NKX6-1, DKKL1, CADPS, PDCD10, VAV2, SELENBP1, NRL, TNFSF18, DHX8, BCL2L1, NR6A1, FDPS,
VAC14, FBXW12, PAWR, GRN, DAB1, OR7A10, RBM17, UBQLN4, HNF4G, MTFR1, FAM50B, MYCBP2, RECQL5, LRRC3, BCL2L13, DNAJA3, CD55, SAMSN1, SUGP1, RBM8A, ZNF112, RABEP2, TBX1, ZNF224, MAU2,
SLC2A4, TEX28, GABRR1, PTPRB, ZNF222, LOC100294145, GRIA1, CRYBA2, SLC66A3, IL3, TRIM2, TOX4, MAFK, ZNF407, ZBTB6, SGSM3, TTLL3, QRSL1, GCKR, ISG20L2, NQO2, NDST2, HCG9, DDO, B3GNT3,
VPS45, ZFAND1, ULK2, HTR7, LRRC1, ZNF175, KHDRBS2, RAPGEF4, ZNF200, TNFSF11, MRM3, MCPH1, SLC19A4P, C8orf44, VAMP7, GRK4, CHM, PRR15L, KRT12, STK3, EMX1, MBL1P, SPINT3, ZNF701, MRE11

Down-regulated or lower (300):
UQCRC1, PIK3R1, SLC9A7, PPM1G, SUZ12, EZH2, PDS5A, UBE4A, ZKSCAN8, LGALS13, ATP6V0A4, DUS4L, DYNC1LI2, ISLR, TUBA4A, PCNA, HDLBP, PCBP4, PRKAR1A, PLOD1, PITRM1, CHD4, ZNF528, LENEP, KHK,
GMEB1, DUSP2, HNRNPM, SGCG, CNTN6, NOX5, OGDHL, FZD8, NDUFB11, SNW1, GABRR2, ARHGAP5, SNAPC2, CRYBB3, AAK1, NRF1, TNFRSF11B, MRPS30, ROR1, PPARD, NFKB1, CLDN15, GDPD2, FKRP, POLR1E,
PFDN1, MYF5, CAP1, HMGB1, KIR2DS1, SEPTIN11, ZFP64, PIGO, DHFR, WASF2, SLC39A1, TXN2, GEMIN4, KLRD1, KRT76, AVEN, TFPI2, PDPR, CLASP1, EEF1G, MAP3K9, FAM66D, STX4, RBPJ, SH2D4A,
ANAPC1, CTDNEP1, PIMREG, C8A, STMN1, EXOC6B, ATP6V0A1, AP1G1, CASKIN2, MFAP3L, GMEB2, MTNR1B, ZNF771, SH3TC2, MAP2K2, RPL9, HUWE1, MTOR, ECE2, PHACTR1, SLC22A8, NRG1, RASAL1, CNNM2, TPI1,
LOC100128640, SUPT5H, SVEP1, ZDHHC14, POMT1, YTHDC1, ZNF236, SAFB, SLC38A12, PIK3R2, F2RL1, SCAMP1, TIMELESS, ZNF408, RAE1, POU4F2, ADAMTS6, ZMYND8, RETSAT, ASIC3, ARCN1, IL16, RXYLT1, TYW1, IGF1R,
DDX23, IGHG1, ABI2, DPH5, WAC, DPY19L1, KHDRBS1, COQ3, RAB22A, GTF2E2, NPPB, SMARCC1, PI4KB, CDK13, F2R, RPS3, RPS4X, PCSK7, WT1-AS, DCLRE1B, PARD3, KIAA0513, CHRNA6, STUB1, LINC03124,
RUNX2, CRYGD, HDGF, NELFA, PPP1CA, WAPL, KIR2DL2, KHSRP, CACNG5, LARGE1, MIA2, SRRT, CDC42EP4, MKRN2, LILRA6, ANXA2P1, POU6F1, CSTF1, DMAC2, RPL12, PSMD2, HJURP, MAPKAPK2, PEX6, RIF1,
CEACAM3, NBAS, HUNK, PRR34, TCF12, KCNJ12, SLC49A3, SCAMP4, CCDC25, PTCH2, OR12D2, TWF1, NXN, CUBN, NOL10, KLKB1, ALG8, EDA2R, MAGEL2, RSU1, SNX17, ADAMTS13, DNAJC1, GAPDH, RPS13,
BLMH, STK32B, EMC6, RPL37, EXOSC7, DBF4, KMT2D, TSFM, DNM3, LPCAT3, RNF40, RPL17, KPNA6, ELP3, DNM1, SLC25A42, CPS1, TXNRD1, S100PBP, FGFR4, CDK5R2, BLTP2, UBE2I, AVPR1B, RPS6KA3,
RND1, NOS3, SERPINA4, SECISBP2L, OR52A1, VPS4A, DNAJA4, METTL8, DCAF8, HNRNPU, ZDHHC3, FTCD, NR3C1, MUL1, UFSP2, ITGB3, ATP5MC1, ATF7, IL11, LSM14A, SPAG5, CFAP74, PLA2G2E, FASTKD2, TMEM183A,
PSG9, TMA16, RBPMS, ARRB2, CIZ1, SAE1, HERC3, HTR6, LILRA1, PRKAG1, SRBD1, C12orf43, POU3F1, POLR2A, ACKR2, ABTB2, PEPD, LSM1, CPNE6, FKBP10, MBIP, TBCB, RECK, SCLY, SPTBN4,
CACNG1, RPL34, DCHS1, GPC3, SRP72, RTN4, EYA4, AGRP, VEZF1, BMERB1, CUTC, FAIM2, TUBB6, RGSL1, PKNOX1, COX16, RPL14, MYF6, KIF13B, POLR2F, WDR82, FASLG, KLHL20, TMEM212, BCL2

Gene list: GPR139 knockdown 96h HA1E
